Organism: Rattus norvegicus
Source: Enrichr library DrugMatrix
Set type: genes differentially expressed in rat or human cells and tissues after a compound
Resource: https://ntp.niehs.nih.gov/drugmatrix/

Up-regulated or higher (334):
Abcb6, Abtb2, Acp5, Acta2, Acyp1, Adam10, Adora1, Adra2b, Aif1, Akap4, Akr1a1, Alox5ap, Anapc15, Anapc2, Apoe, Arf5, Arhgap8, Arhgdib, Arpc1a, Arpc1b, Asic3, Atp1a3, Atp1b3, Atp5f1c, Atp5f1d,
Atp5mc1, Atp5mc2, Atp5pb, Atp5po, Atp6v1c1, Baat, Babam2, Bach1, Banf1, Bloc1s2, Bola3, Brd2, Bsg, C1h11orf58, C1qa, C1qb, C1qc, Capg, Capn15, Capn9, Ccr5, Cd320, Cd63, Cdkn3, Cenpt,
Ciao2a, Cish, Clybl, Cma1, Cmtm7, Cndp1, Cnn2, Col1a1, Col9a2, Copb2, Cope, Cops9, Copz1, Cotl1, Cox5a, Cox7b, Creb1, Creg1, Csrp1, Ctss, Ctsz, Cxcl12, Cxhxorf38, Cyb561a3, Cyb5a,
Dapk1, Dazap1, Dctpp1, Ddx1, Ddx39a, Deaf1, Dek, Dhrs1, Dkc1, Dnajc3, Dohh, Dpf1, Dus1l, Dusp2, Eef1b2, Eef1g, Eif2s1, Eif2s2, Eif3g, Eif4a1, Eif4e2, Emc6, Erp29, Ewsr1, Exoc3l4,
Exosc2, Faap24, Fam89b, Farsb, Fcna, Fcnb, Fermt3, Fkbp11, Foxa3, Gabarap, Gadd45a, Gar1, Gatad2b, Gda, Gdi2, Ghdc, Gpx3, Grn, Gss, Gsta2, Gstp1, Gtf3c1, H2ax, Hal, Hemgn,
Hmga2, Hmox1, Hnrnpa1, Hnrnpf, Hopx, Hpn, Hprt1, Hspa5, Hspa8, Hspe1, Ibsp, Id3, Idh3g, Inhbe, Inpp5f, Isca1, Isca2, Isy1, Itm2c, Katnbl1, Kcna2, Khk, Kifc1, Pnp, Kmt2b,
Lamp1, Lamtor1, Lbr, Lgals3bp, Limd2, LOC100910973, Lrba, Lsm3, Lsm8, Lsp1, Lyz2, Mag, Manbal, Map2k5, Mbd3, Mcpt1, Mgat1, Mgat3, Mif, Mmp9, Mrps24, Mrps5, Msrb1, Mxd3, Naxe,
Ncaph2, Ncoa3, Ndufb10, Ndufb8, Nedd4, Nedd8, Nkg7, Nlgn2, Nme2, Npm1, Nptxr, Nrbp1, Nsa2, Nxt1, Odc1, Or7a38e, Orm1, Ostf1, Otud3, P2rx7, P4hb, Pabir1, Padi3, Pcna, Pcsk7,
Pecr, Pfdn1, Pfkl, Pgap6, Pgk1, Pgls, Pglyrp1, Phospho1, Pip5k1c, Pkd2, Pklr, Plac8, Pnrc2, Polr2c, Polr2i, Pom121, Ppa1, Ppm1f, Ppp1ca, Ppp1cc, Ppp1r18, Ppp4r3a, Prdx1, Prdx4, Prelid1,
Prf1, Prg2, Prph, Prpsap2, Psma1, Psma4, Psma6, Psmb10, Psmb3, Psmb7, Psmb9, Psmc2, Psmc4, Psmd13, Psmd3, Psme1, Pth2r, Ptpn7, Pts, Puf60, Pycard, Rabl6, Rack1, Rai14, Raly,
Ran, Rapsn, RGD1561181, RGD1563521, Rgr, Rhoc, Rnaset2, Rnf114, Rpl10a, Rpl12, Rpl29, Rpl32, Rpl35a, Rpl39, Rps10, Rps15, Rps17, Rps20, Rps3a, Rps5, Rps7-ps20, Rpsa, Rrp7a, RT1-Da, RT1-DMb,
S100a4, S100b, Sae1, Samm50, Sap18, Sars1, Scn4a, Sdf2l1, Sdhb, Selenop, Septin2, Serpina3m, Serpini2, Sert1, Setd1a, Slc14a1, Slc25a3, Slc4a1, Slc6a18, Slc7a7, Slk, Slpi, Smad5, Smco4, Sparc,
Spc24, Spp1, Srgn, Srm, Srsf3, Srsf5, Ssrp1, Stmp1, Stx1b, Swi5, Taldo1, Tbca, Tgfbr1, Thpol1, Tmbim6, Tmem14c, Tmem176a, Tnf, Tnfsf12, Tnpo3, Tpsb2, Trim28, Trir, Ubl4a, Ubqln4,
Unc119, Usp3, Vcam1, Vim, Vps29, Vsir, Ybx1, Ywhag, Zranb3

Down-regulated or lower (266):
Ctbp1, Rbbp7, Cggbp1, Pnrc1, Serbp1, Ptpn11, Atp6ap2, Polr2f, Akt1, Emb, Clk3, Nup107, Ip6k1, Fundc1, Xpo7, Rmnd5a, Tcp11l2, Stmn1, Arhgap11a, Myh9, Dync1i2, Pan3, Hmgn3, Rps11, Tnfsf13,
Kdelr2, Prpf39, Stk38, Son, Uba2, Cul3, Rbbp6, Ypel4, Ap2m1, Rassf5, Minpp1, Dusp7, Gpbp1, Tuba1b, Snx5, Triobp, Cs, Carhsp1, Commd8, Hnrnpk, Psme4, Bcap31, Ranbp9, Nup93, RGD1564906,
Ube2j2, Vdac2, Psmd2, Ythdf1, Kmt2c, Mpnd, Tagln2, Hmgn1, Zfand6, Rbm39, Cbfb, Lsm5, Rbm8a, Sptbn1, Smap2, Ddx54, Jchain, Mknk1, Cnppd1, Tacr1, Snx2, Memo1, Ubl3, Nfe2, Cdv3l1,
Glod5, Vwf, Eif5, Lyl1, Mki67, Alas2, Itpa, Pacc1, Akap17a, Clp1, Mkrn1, Atp2b1, Glcci1, Fam117a, Ubr7, Ube2b, Rnps1, Cert1, Prmt2ip, Bnip3l, Txn1, Atosb, Arhgef3, Btbd1, Ap1s2,
Afg3l2, Arf4, Cib1, Tspan3, Prdx2, Uhrf2, LOC685548, Popdc2, Tpt1, Bzw2, Gclm, Zc3h15-ps3, Sdcbp, Marchf6, Gpsm3, Ceacam1, Thada, Cd53, Arrb2, Slc30a9, Chmp5, Dennd5a, Dnajc9, H1f0, Tubb4b,
Stradb, Top1, Rbm10, Arl8b, Fcmr, Tjap1, Vps72, Cdc42, Baz1b, Igfbp5, Ppp1cb, Trim5, Diaph1, Wdr13, Ttyh3, Rnf10, Park7, Ankrd13c, Clk4, Ucp2, Stt3b, Zfp36l2, Pcbp1, Rnpc3, Prr13,
Cdr2, C17h6orf62-ps1, LOC690109, Haus4, Ndel1, Anp32e, Rpl6, Stk10, B3GNT1, Kel, Snx3, LOC120102456, Mier1, Ndufa5, Racgap1, Rere, Akt2, Xpo1, Urod, Zfp36l1, Stard7, Tmed9, Tm9sf2, Rraga, Nup210,
Mpp1, Flna, Cdk11bl1, Incenp, Dhx38, Mgst1, Lypla2, Cnot10, Sub1, Prps1, Notch2, Vdac3, Glul, Syvn1, Tmem50a, Cpeb4, Bcas2, Tardbp, Ptpn6, Sf3b2, HIAT1, Gripap1, Wdr1, Atp5mc3, Atp6v1a,
Ccl6, Ywhah, Cd74, Cd2bp2, Eri1, Wbp2, Gmfg, Ankmy2, Cltc, Usp33, Pip5k1b, Mthfd2, Skap2, Dync1li2, Calm3, Cr1l, Tmcc2, Hnrnpm, Fgl2, Lig4, Rps6, Macroh2a1, Ybx3, Cdk1, Cdkn2c,
Ankrd10, Fbxo11, Trappc13, Hip1r, Nek9, Fmnl3, Msl2, Bpgm, Cops4, Mrfap1, Pip4k2a, Zfc3h1, Cxxc5, Ncapd2, Phb2, Rps8, Msl1, Arl2bp, Txnip, LOC366772, Lsm14a, Cnp, Rasa3, Slc40a1, Rsad2,
Anxa1, Ccni, Tyrobp, Prr14, Tcp1, Prc1, Cic, Hbs1l, Btg2, Snrpel1, Sptlc1, Rpl23, Tfrc, Cdc50a, Rbm25, Tomm22

Gene set: Valproic Acid-235 mg/kg in Water-Rat-Bone marrow-3d
